CPC018 HT29 6H-nortriptyline hydrochloride-10.0
Homo sapiens, Enrichr library LINCS L1000 Chem Pert

Set type: genes differentially expressed after treatment with a drug or compound
Resource: https://clue.io/

Up-regulated or higher (25):
CACNA1F, EPPK1, EP400, DLGAP4, CR2, CFAP45, MELK, DSG2, ELAVL1, CDK2, CBFA2T2, CRISP1, BRCA2, DLGAP1, SMC1A, CLPX, CLTA, NOTCH1, HSPH1, NAXD, CACYBP, CA12, ARHGAP28, ABL1, BATF

Down-regulated or lower (12):
- KCNA2 (potassium voltage-gated channel subfamily A member 2)
- AURKA (aurora kinase A)
- HUNK (hormonally up-regulated Neu-associated kinase)
- TRPM3 (transient receptor potential cation channel subfamily M member 3)
- FGF14 (fibroblast growth factor 14)
- CDK16 (cyclin dependent kinase 16)
- HMOX1 (heme oxygenase 1)
- GRN (granulin precursor)
- KIF18B (kinesin family member 18B)
- NPC1 (NPC intracellular cholesterol transporter 1)
- NQO2 (N-ribosyldihydronicotinamide:quinone dehydrogenase 2)
- HAVCR1 (hepatitis A virus cellular receptor 1)
